Organism: Homo sapiens
Source: Harmonizome dataset NIBR DRUG-seq U2OS MoA Box Gene Expression Profiles
Set type: drug perturbation
Association: gene-drug perturbation associations by differential expression of gene following drug perturbation
Measurement: gene expression by RNA-seq

Increased expression (1):
NPY1R

Decreased expression (3):
MARK3, THRB, TNFSF9

Gene list: AE-69-CH29_0.01uM
Dose=0.01uM, 3-Pyridinecarboxylic acid, 1-(2-(((diphenylmethylene)amino)oxy)ethyl)-1,2,5,6-tetrahydro-, GAT-1 Inhibitors targeting SLC6A12 (Novartis, 4515)
Link: https://pubchem.ncbi.nlm.nih.gov/compound/4515
